Signature: LEPTIN
Species: Homo sapiens
Database: PTMsigDB
Category: sites that change under a treatment, curated by PhosphoSitePlus

Proteins with sites that go up (3):
- STAT3 (signal transducer and activator of transcription 3): Y705 up; PMID 14625304, 18718905, 17565041, 17054914, 20059770, 12684046
- JAK2 (Janus kinase 2): Y1007 up; Y1008 up; Y813 up; PMID 18718905, 17565041, 14625304, 17054914
- PRKAA1 (protein kinase AMP-activated catalytic subunit alpha 1): T183 up; PMID 19414597, 17054914
